Organism: Rattus norvegicus
Source: Enrichr library DrugMatrix
Set type: genes differentially expressed in rat or human cells and tissues after a compound
Resource: https://ntp.niehs.nih.gov/drugmatrix/

Up-regulated or higher (375):
Tmem205 Bri3 Dgat2 Luc7l2 Dnajc15 Hspa8 Paxx Mrpl18 Wdr83os Ldhal1 Hsd3b7 Zfp260 Cyb5a Gcgr Sccpdh Mogs Ak2 Cltc Sigmar1 Manf Naxe Cyp2c6 Gadd45a Gnmt Rnf7
Rpl29 Cyp51 Serpina10 Rps11 Inhbe P4hb Mrpl15 Nsdhl Cox7b Herpud1 C3 Chac1 Cpsf1 Clpp Irak1 Rtcb Memo1 Timm10 Cope Fbp1 Ndufb8 Cyp1a1 Psme4 Atp1b1 Rps6
Elovl6 Gsta3 Fth1 Slc25a3 Cavin3 Sc5d Hrg Atp5mc2 Nedd8 Dstn Popdc2 Clk4 Pkp2 Fam120a Chchd3 Mgat2 Minpp1 Rbm8a Psmd4 Acads Pbld1 Ndufa3 Abat Fads1 Tbca
C1h11orf58 Dnajc3 Rps19 Comt Tmem214 Psmb4 C1qc Ccl6 Pmpca Tmem97 Cyp4f6 Mgat4b Vkorc1 Tst Plg Pcyt2 Snrnp25 Slc50a1 Mal2 Glod5 Ndufb10 Cyp2c11 Gss Smim7 Cops4
Cox5a Phb2 Pyroxd2 Serp1 Pdia5 Lss Psmd9 Btf3 G0s2 Atp5mf Ets2 Pgam1 Taldo1 Cfl1 Pitpnb Apoa1 Tpt1 Gc Rpl39 Rnaset2 Aspg Plpp5 Pop5 Lars1 RGD1563521
Pfdn1 Arf4 Cd74 Sdhd Tprg1l Rrbp1 Apoe Me1 Gys2 Ppp1cb Iah1 Nqo1 Rpl6 Tgoln2 Psmb10 Dlat Slc37a4 Pdk1 Copa Cars1 Tyrobp Eif2s1 Nfe2l2 Tuba1b Rpl12
Serpina3n Os9 Slc25a10 Tmem14c Bkgd Cyp3a23-3a1 Ap2m1 Uba2 Hypk Mtarc1 Dus1l Akt2 Atp6v1h Hmgn1 Pdia4 Actl6a Sgta Mfsd2a Ugdh Mdh2 Eif3g Nr1i2 Ufsp2 Mtarc2 Tars1
Vrk3 Tcp1 Rps5 Selenof Cpt1a Mrpl17 Asns Slc3a2 Fads2 Pecr Crmp1 Pts Serpind1 Chmp5 Gnpnat1 Srm Pgk1 Dynll1 Atp5f1c Rps7-ps20 Ptpn21 G6pd Srd5a1 Slc39a4 Rack1
Rdh7 Nme1 Acaca Tmem135 Mtss1 Fgb Psma5 Fasn Mrpl30 Slc22a18 Myh9 Atp5mc1 Serf2 Eif2s2 Aif1 Gsta2 Ahcy Atp5mc3 Txndc12 Commd6 Rmnd5a Gamt Creg1 Acsl5 Apcs
Mrps35 Mvd Stbd1 Shfl Osgin1 Nme2 Atp5f1d Swi5 Fgf9 Arap1 Col4a1 Itih4 Uxt Cxcl9 Nlgn2 Tmed9 Cd63 Eif3h Gars1 Rpl23 Psma2 Smco4 Psat1 Prodh2 Slc2a5
Fabp2 Eif4a1 C1qa Rbm10 RGD1565157 Babam2 Ddx27 Sub1 Igfbp2 Fkbp11 Akr1d1 Orm1 Nnt Spcs3 Txndc15 Mgst1 Psmc2 Snrpel1 Uqcrh Urah Eif5 RGD1561181 Tmem256 Fbxw5 Apoc1
Emc3 Rps20 Copb2 Timm13 Cxcl1 Rpl10 Rbbp7 Rpl32 Akt1 Sod1 Rpsa Eif4e2 Psme1 C4bpb Psmb7 Ldha Cyp2f4 Lsr Txn1 Shmt2 Psmd12 Ugp2 Akr1c14 Atp5po Kdelr1
Serpina11 Gstt3 C1qbp Alad Rps17 Acss2 Hmgb1 Aldh3a2 Ran Mag Psph Stat3 Samm50 Sephs2 Azgp1 Yars1 Fahd2a Coq3 Urod Chst10 Rida Calm2 Haao Ndufv2 Gclc
Kdelr2 RGD1564906 Pdcd6ip Map2k5 Slc38a3 Sdhb Prdx1 Psmb3 Hmga2 Gabarap Apoa2 Hspe1 Khk Ebp Rps8 Pklr Cyp2a2 Acly Scd2 Sult1e1 Mbl1 Slc2a2 Psmd2 Atp5f1a Bud31
Tsku Rbis Pon1 Uso1 C9 Gk Nupr1 Phpt1 Rps3a Hmgcr Ndufb7 Uqcrc2 Rpl10a Rps10 LOC120101643 Rps15 Gchfr Tubb4b Spp2 Nsun2 Mif Ybx1 Adora3 Serpina3m Srsf5

Down-regulated or lower (225):
Isca2 Unc5a Arg1 Ybx3 Hsd17b2 Scn4a Akap4 Echs1 Nit1 Ypel3 Ei24 Slc22a7 Lamtor2 Plpp3 Adi1 Nrep Ugt2b15 Gdf15 Hal Icam1 Fmo1 Ftcd Osbpl9 Lcat Mtch2
Lias Lamp2 Tmem176a Cpq Ces1c Baat Mcee Bsg Cyp2e1 Ivns1abp Nt5e Nedd4 Stard10 Adh1c Fabp1 Acox2 Peli1 Pah Perp Slc10a1 Fmo3 Nme3 Dpys Pdia3 Alas2
Slc7a9 Sult2a1 As3mt Hnrnpk Zfp354a Dpyd Hspb3 Stac3 Vmp1 Cops9 Tob2 Fetub Rdh16 Hp Zfp36l1 Cela1 Acaa1b Dlc1 Pabir1 Nrbp2 Rarres2 Cxcl12 Dab2ip Glul Mrps12
Apoa5 Cyp2c22 Glyatl2 Pacc1 Scp2 Esd Otc Serpina3c Rnf10 Use1 Rnase4 Ca3 Grhpr Klf9 Aldh6a1 Uox Crym Fbxo9 Pemt Depp1 Faap24 Cpn1 Acaa2 Gbe1 Slc19a2
LOC685548 Dhtkd1 Auh Marchf6 Atp6ap2 Agt Tmt1a Cib2 Tm4sf4 Anapc5 Pck1 Cpb2 Slc27a2 Dusp2 Cul3 Amacr Hacl1 Cd302 Lyve1 Dhrs1 Hao2 Prdx4 Acadl Tardbp Alb
Pnp Serping1 Dcxr Cstb Cdo1 Clu Acsl4 Csad Prkd3 Amfr Slc40a1 Acad8 Ppp1r3c Cyp1a2 Kcna2 Pttg1ip Gdi2 Txnip Lrp1 Bckdhb Cisd1 Ang Cdc50a Cd14 Mrps5
Cyp7a1 Ube2b Ndufb11 Pxmp2 Cfi Mrfap1 Zeb1 Wbp1l Pkdcc Cyp3a18 Nlrp6 Reln LOC679725 Avpr1a Vtn Ammecr1l Clp1 Gstm1 SULT1C1 Cth Kynu Cideb Smim14 Bcas2 Tram1
Ddc Ephx1 Tacr1 Msrb1 Acadm Akr1a1 Cib1 Prph Stradb Selenop Atp6v0b Abcc6 Sar1b Tat Acadvl Ddx6 G6pc1 Fcgrt H1f0 Stt3b Ak3 Pgrmc1 Sparc Pfdn5 Dio1
Upb1 Aadac Dram2 Clpx Cycs Decr1 Ctdsp1 Cdc42 Nipsnap3a Pnrc1 Fabp7 Mpc1 Gckr Tmbim6 Acsl1 Ibsp Calm3 Lrpap1 Gucy1b2 Cp Lage3 Thada Rab29 Stmn1 Adh4

Gene set: Promazine-100 mg/kg in Corn Oil-Rat-Liver-0.25d
